Hsp90 Airway Goblet Metaplasia GSE116927 2
Homo sapiens, Enrichr library RNAseq Automatic GEO Signatures Human

Study: GSE116927
Set type: genes differentially expressed between conditions of a GEO RNA-seq study

Up-regulated or higher (250):
GALR2, MAP2, ARIH1, GPR155, GDE1, H2BC21, MCAM, MPP1, NMNAT2, FAM91A1, IZUMO4, PLCD1, CKAP2P1, PCMT1, IL17RD, AMDHD2, THEMIS2, UCHL1, PRPF4, CORO1C, CELSR3, FADS3, PEG10, CHRM4, FAM171A2,
TM7SF2, RTN2, ATG101, STX1A, IPO13, SLC22A31, KCNC3, GRK5, CYB5R1, FAM89B, PMEL, CYP27B1, MAPT, SYP, ALDOC, SORBS1, STMN1, MAD2L2, ELOVL4, H1-3, REEP6, HYCC2, SLC45A1, LGALS1, KIF5C,
RTBDN, TNFSF9, TSPAN7, YBX2, NPM3, GNAI2, SEPTIN3, TLL2, MYBL1, PARD6A, RBBP5, GPC2, STUB1, CAMK2N2, PDXP, MPI, ITGA7, PRAF2, PPFIA3, STOML1, FXYD7, ZDHHC19, PRDX1, PPM1J, OTUD7A,
GPATCH11, KCNN1, SPAG9, TMEM59L, TMEM151A, TEX2, NLN, PIP5KL1, ZNF217, MICA, HABP4, GCDH, SDHAF3, GCAT, FCHO1, SSBP2, GPN3, CMB9-22P13.1, SYT11, APLP1, PPM1G, MAPRE2, CHML, GPRIN1, NIM1K,
TOX4, UNC13A, FBXO48, DCAF11, H1-2, CYP2U1, TMOD2, PLEKHG4, SNAP47, DENND4A, HARS1, YIF1B, ASPHD1, CACNA1G, ABAT, CORO1A, CCDC88A, ATP6V0A1, RP11-480I12.9, RUNDC3A, KCTD17, ELOVL3, RAB5C, SGTB, NAA10,
GINS2, GPR173, RNF157, SPTBN4, BRSK2, SLC2A4, AGTPBP1, USP37, LIPA, MAPK11, RELL2, PDCD11, PITX3, CDC37, C1orf52, GALNT16, CADM1, SMIM10L2B, ZSWIM6, CCDC47, ADISSP, POLR2F, GFPT2, ZDHHC3, CARMIL2,
KIRREL2, FYN, PURG, PEX16, SQSTM1, CCDC28B, LYPD6, MATCAP1, HELLS, TMEM86A, ACHE, GNB1L, TEX30, PAFAH1B3, VAT1, NDRG4, RGS9, CEND1, NRGN, HPCAL4, RSU1, MPV17L2, PLA2G15, POU4F1, GALM,
MARCHF2, ABCB9, NFS1, DACT3, SRXN1, PODXL2, ASPNAT, CILP2, STRAP, L2HGDH, ANKRD24, L1CAM, PSMD2, CBARP, DHRS2, NRM, BCKDHB, ASMTL, TPMT, PHAF1, HDAC3, GDF11, TRMT112, STK4, TXNDC16,
MT1H, NTHL1, IFI30, ST3GAL2, RAB39B, GDAP1, SNCB, HSDL1, C1QL1, FGFR4, TDRKH, EFNA3, PBXIP1, MAST1, CCDC110, NMT2, C1QL4, RASGRP2, NPR1, BMP6, TUBB3, CADM3, FAM50A, DNM1, SLC25A44,
APLP2, ZCCHC12, VPS37D, TNNT1, DNM3, NEU1, PDK3, CCNE1, TTBK1, GSTCD, TAOK3, CCM2L, BMP8B, RNFT2, BSN, APMAP, SORT1, ZNF324, DFFA, RAB3A, SLC29A4, ARL6IP1, ORMDL3, GAMT, CDKN2D

Down-regulated or lower (250):
ADGRF1 ADH1C ADH7 ADI1 ADNP AGO4 ALCAM ALS2CL AMPD3 ANKRD65 ANP32B ARHGAP24 ARHGAP32 ATP9A ATXN10 AVEN BAZ1A BICDL2 BID BMPR1B BNIPL BRD9 BTC BTN2A1 CAB39L
CAPN13 CARD8 CASP4 CCDC149 CCDC50 CERS2 CFLAR CHL1 CHMP3 CHST4 CHST9 CKS1B CLIP1 CMAHP COMMD7 COMT CTSL CTSO CUL1 CXCL17 CYP4X1 DAZAP2 DCTD DDX59 DENND1B
DERA DGKH DHRS3 DHRSX DLG3 DMKN DNAJA4 DNPH1 DTNBP1 DUSP22 DUSP3 ECHDC2 ECPAS EIF4G2 EIF5 ELF1 EPB41L4A EPC1 EPC2 ERAP1 ERBB3 ERCC6 ERGIC3 ERMAP ERN2
ESRP1 EVA1A EVA1C EWSR1 FAIM FAM3D FBXO6 FMN1 FMO2 FNDC3A FUCA2 GABPB2 GABRP GBE1 GJB5 GTF2IRD2 GTF2IRD2B GTF3C6 HERC6 HIGD2A HMGB1 HNF4G HSBP1L1 HYLS1 IFNGR2
IKZF2 IL20RA INO80D JADE2 KAT6B KBTBD2 KCNE3 KLHDC7A KLHL27 KMT5B KRCC1 LANCL2 LGALS8 LMO7 MACROH2A2 MAGED2 MAP4K4 MARCHF6 MBNL3 MBOAT1 MCM9 MCPH1 MFSD6 MGST2 MOV10
MPDU1 MPZL2 MRPL54 MTA3 MYO5C MYOF N4BP2 NAALADL2 NCOA2 NCSTN NIPAL2 NIPSNAP3A NME6 NMI NPEPL1 NSD1 NSMAF NTF4 NUPR1 PAN3 PARD3B PARVA PBLD PCBD1 PGAP4
PGLS PHF11 PHKA1 PIGB PLAC8 PLBD1 PLEKHG7 PLEKHS1 PLPP2 PMF1 POU2AF3 PRDM10 PRMT2 PSMB10 PSMB8 PYCARD QTMAN RARB RASSF9 RBBP8NL RBM23 RBMX RBPMS RCBTB2 RCN1
RHBDL2 RIN2 RNH1 RPRD2 S100A11 SACK1E SAMD12 SATB1 SCAF11 SCMH1 SCRN1 SEL1L3 SERPINB3 SERTAD4 SETD7 SFMBT1 SFXN1 SFXN4 SIRT5 SLC15A2 SLC18B1 SLC35D1 SLF2 SLTM SMPDL3A
SNX9 SOCS6 SPAG7 SPR SRSF6 ST6GAL1 ST6GALNAC1 ST7 STAG1 STAG2 STAP2 STAT6 STXBP5 SUCLG2 SUMO3 TAF7 TASOR TEN1 THRB TLE5 TLK2 TMED1 TMEM154 TMEM265 TMEM35B
TMPRSS2 TMTC2 TNFRSF14 TNFSF10 TRIM22 TRMT2B TTC39A TXNDC15 TYW3 UBA7 UFC1 VAMP8 VPS52 VSIG2 VTCN1 WDFY3 WSB2 ZBTB1 ZBTB14 ZMYND11 ZMYND8 ZNF280D ZNF33A ZNF33B ZNF518A
